Organism: Homo sapiens
Source: Enrichr library LINCS L1000 Chem Pert Consensus Sigs
Set type: genes differentially expressed after treatment with a drug or compound
Resource: https://maayanlab.cloud/sigcom-lincs/#/Download

Up-regulated or higher (247):
EPHB2, CP, AZGP1, BCHE, CDH2, PEX11A, CDC20, PLAT, GNAI1, FGF1, PTPRN2, TOP2A, CRTC3, HOXB6, PRAME, CCDC86, RTN1, HSPA12A, RAI14, TGOLN2, PCNA, ASPM, DTL, TRANK1, HOXC4,
TRH, MCM3, PRPF19, ANP32A, NOP56, EDN3, FOSL1, SERPINA5, SLC4A4, RBP1, PON2, BUB1, PRKACB, AKAP12, FXYD5, PLAU, TRIP13, MARCKSL1, MAP4K4, CTPS1, HOXB7, CDC45, PCK1, WT1, GOLGA8A,
BACH2, NID1, CDC6, TRIM14, CS, JUN, NCAPG2, PFKFB3, NPTX1, MAGEA3, IGF1, COL9A3, MT1X, MCM10, AHSG, FKBP1A, PCDH9, PLAUR, PKM, TYMS, CEACAM1, TFPI2, ORM1, FEN1, TNC,
HP, ANO1, TPM4, HMGCS2, TUBB4B, PLK1, ITGA6, GPM6A, FABP1, ADGRL3, ARNT2, SATB2, NT5E, SERPINA1, MCM5, NR2F1, MMP9, RHOBTB3, SCG5, KHSRP, RRM1, CLEC11A, GINS1, BIRC5, LEF1,
CXCL12, VSNL1, AXIN1, TCAF1, ITIH2, TLE1, ZMYND8, MPPED2, MCM6, MMD, SFRP1, SERPINA6, IGFBP5, CHD7, ITPRID2, MAMLD1, DHFR, GRIA2, SSRP1, ANPEP, SORBS1, MCM2, PLOD2, MICAL2, LONP2,
CA12, PTCH1, NR2F2, LAMA4, PHLDA2, VCAN, SF3B3, CCNF, CFI, APOH, SERPINE2, CBX5, PRC1, PTDSS1, PFAS, WSB2, CHGB, SPON1, NASP, MT1H, CENPF, DNMT1, CEP55, NRIP1, GREB1,
A2M, MYBL1, PIGZ, MLXIP, SCGB2A1, PARP1, CCNA2, MCM4, NCAM1, GINS2, HMMR, UGT2B28, NETO2, PEG3, PRKCA, ADAM19, PRKAR2B, LMNB1, NDUFS2, SPRY4, KIF14, HNRNPAB, CHODL, LPXN, ALB,
SLC2A1, CDK2, KIF20A, CA2, TMEM204, OGDHL, NES, RARRES1, PRR11, SMC2, SNRPD1, ASRGL1, TPBG, A1CF, MCM7, TRIB2, CDK5R1, PNMA8A, PTGS2, PHLDA1, DST, PCLAF, SHCBP1, DIRAS3, TERF2,
LSM5, MYO10, TGFBI, NBPF10, NUSAP1, SMC1A, GSDME, FANCI, HOXC10, ARHGEF40, CARD10, RGS4, MACF1, ASF1B, MET, LAMP5, RRM2, KANK2, LAMB1, CBFB, PA2G4, SMTN, ACTN4, PARP2, COL15A1,
TPX2, GALNT10, TMEM164, DLD, IER2, PDGFRA, UBE2C, NAT10, GPI, TIMELESS, EPCAM, ADCY1, ZWINT, MUC16, POLE2, KIF18B, VEGFA, OXA1L, DUSP6, NRN1, GPA33, HNRNPL

Down-regulated or lower (245):
TRIM29, AKR1C2, TNFAIP6, RNF13, GRN, RAB11FIP1, CRYAB, MYO6, TSPAN4, ACTA1, GPC4, HMGCR, RRAGD, CCDC28A, ANXA4, GAS1, CD52, CXCL2, CGRRF1, TNFAIP2, SCGB1A1, TFPI, CTSE, CTSF, WIPI1,
ENPP4, ASPN, ARMCX1, CD300A, RNF103, P3H2, TENT5A, RPS4Y1, LY96, DEPP1, TNNT1, AQP1, IDI1, STK26, DHCR24, CRBN, IMPA2, HBB, CXCL1, IL1RN, DHCR7, EIF1AY, DNAJB9, DNAJC12, TSC22D3,
TRAM1, CTSD, GPX3, PDGFRL, MYL1, ACKR3, TUBA1A, TMEM59, CLDN5, AKR1C3, CCNG1, MYBPC1, ADIRF, CDKN1A, ACP5, PLD3, IFIT1, EAPP, LAMTOR3, CEACAM5, MB, CCNG2, LAMP3, CLIC3, LGALS3,
NEDD9, SPP1, JAG1, LPAR6, BASP1, TBC1D15, CXCL5, ADA, ME1, NPC1, NCF2, PTPN13, PPL, SFTPD, SC5D, PERP, APOBEC3G, DMAC2L, DCN, UBE2B, SH3BP5, VCAM1, TNXB, HMGCS1, ADI1,
CRCT1, MMP7, CPVL, CEACAM6, PRKCH, SCPEP1, SIK1, E2F2, DPYSL2, INSIG1, RAB9A, CD40, MAFB, BAD, CXCL3, SDC4, OSER1, IFT20, GSTP1, CHAC1, NSDHL, CCN3, ABHD4, AQP3, NPC2,
CCN5, TNNI2, PPM1D, IFIH1, AKR1C1, RRAS, NQO2, DUSP11, HOPX, SPINK1, IRS2, CLEC3B, PPP1R3C, CYB5A, MSMO1, YPEL5, MAP1LC3B, GPNMB, DES, SLC1A1, RABAC1, LPL, BBX, SRC, IFI30,
MYL2, HBP1, CHRDL1, KDM5D, CYP4B1, CLU, CXCL14, RSAD2, COQ8A, ITM2A, HMOX1, NEBL, ATF3, DPT, SQSTM1, BNIP3L, COLEC12, HTATIP2, BCL2A1, KRT14, DCLK1, KRT13, HSPB8, JCHAIN, SELE,
FAM117A, CEBPD, FABP4, GULP1, LPIN1, ANOS1, CKM, DRAM1, TAGLN2, CTSH, TNNC2, RETREG1, LMBRD1, DAPK1, MGP, MYOM2, PAK1, NUPR1, ASCL1, RDH14, SERF2, MYH2, MXI1, MFAP4, TIMP2,
IFI27, PSAP, LIPA, NEU1, SELENOW, GLUL, SFTPB, SQLE, PKP1, RAP2A, IFI44L, CPB1, UPP1, TTN, AHR, PRDX4, TACSTD2, CARMIL1, ACOT9, TNNC1, ICAM2, CFD, CD46, LPCAT1, CAPG,
SESN1, IFNGR1, PIR, KLHL24, ERG28, RRAGC, ARHGEF3, CD55, SAR1B, JADE3, VAMP8, IFT57, PSEN1, IFITM1, GTF2B, S100A10, NR1D2, PSMA6, THAP12, GEM

Set: Pregnenolone
